NOS3
Homo sapiens, Harmonizome dataset CM4AI KOLF21J CRISPRi Gene Perturbation Atlas

nitric oxide synthase 3 (endothelial cell). Nitric oxide is a reactive free radical which acts as a biologic mediator in several processes, including neurotransmission and antimicrobial and antitumoral activities. Nitric oxide is synthesized from L-arginine by nitric oxide synthases. Variations in this gene are associated with susceptibility to coronary spasm. Multiple transcript variants encoding different isoforms have been found for this gene. [provided by RefSeq, May 2009] (NCBI Entrez Gene Database, 4846)

Set type: gene perturbation
Association: gene-gene perturbation associations by differential expression of gene A following perturbation of gene B
Measurement: gene expression by RNA-seq

Increased expression (284):
NTRK2, HGF, RNF166, ADTRP, TMEM100, LMO1, PAX8, ARHGAP36, CSMD3, CD300A, DMRTC1B, MSC, FAM86B2, SLC23A3, WNT3A, OR1A1, ATG9B, SRL, FER1L6, TMPRSS11F, HRH4, SRMS, PDE6A, OR11H4, DNAJC5G,
TOR4A, IGFL2, SPINK4, MAGEA9, DNASE1L3, PECAM1, NRROS, MMP20, CYP26A1, CORO6, MYO1G, OVCH1, KLLN, ETV7, C2orf78, MYL5, ZNF804B, OR6J1, CNDP1, SGCG, B3GNT9, OXT, HBZ, RGL4, GUCY2D,
RPL3L, TMEM72, LCN10, PARP10, KHDC3L, KCNE4, RLN1, RTN4R, DDOST, MAGED4, SMO, OTOL1, LRTM3, PHF24, CES4A, C2orf72, AANAT, CAPN9, SCEL, CEACAM8, TMEM40, FCMR, CMKLR1, GPR37L1, ARL14EPL,
GPM6B, H3-5, SPACA9, CCDC187, SPATA31H1, C17orf114, NOTCH2NLB, H2BK1, CFAP97D2, IHO1, UBE2L5, CCDC197, DNAAF6, TEX46, CCNP, SPDYE9, CCDC190, SYT15, WDR93, OVOL3, DMBX1, RERG, MSX2, CD79B, AKR1D1,
TNFRSF18, TNFRSF17, TUBA3E, PCDHB16, DMP1, OAS3, IMMP1L, TLR7, TLR5, IAPP, SAMD15, C7orf57, MS4A13, CCR9, CDSN, LSP1, C1QL2, CFAP45, KLRF1, APOBEC1, RUNX3, ZAN, MIP, USH1G, GNG2,
EFCAB9, TNR, AQP9, CRYBB3, CLRN1, CXCR4, CDHR1, TRIM6, PPAT, KLF1, SLC7A9, CDC20B, EFCC1, NGB, TIGIT, PCDHGB2, RPA4, CCL27, CCL25, ARHGAP20, KLHL10, HAMP, SLA, KCNA6, GOLGA6C,
SREK1, ZFP92, TTC16, TBX1, SLCO2B1, VSTM1, IL9R, CRYBA1, B4GALNT1, SULT1E1, AMH, LSMEM1, PLA1A, ZCCHC12, TMEM207, F2RL2, KCNF1, NT5C1B, NT5C1A, IRGM, RANBP3L, EMP1, DRD5, VWA7, IL11,
RASL11A, GSDMA, ITGAX, TTC36, CYP3A43, ALLC, HTR4, PSMA8, OPTC, AGBL1, CCDC166, SERPINB8, SHBG, OPN1SW, GPRC5A, ELL3, EVI2A, SMPD3, CCDC78, ASCL5, MROH2A, NLRP7, KIF12, GALNT9, SS18L2,
PRAP1, TSPAN16, PXT1, PPCS, ANKRD33, ARHGEF9, TYR, SLITRK1, WDFY4, OR56B1, SERPINB3, ACSM3, APOL6, PRSS57, TRPM5, CFAP418, PUM2, ALOX12B, PDE1B, MEIS2, LMTK1, GPHA2, PLA2G10, USP6, IER3,
SBK1, EXD2, INKA1, PLCL1, MYCT1, CLEC4C, APOE, ZNF778, SNRNP27, RECK, CEP95, NDUFS2, RPS23, SMTNL1, C20orf204, MLKL, BTN2A2, RIGI, MCEE, SMCO4, RBKS, OOEP, MTA2, ARMCX3, SIPA1L1,
TSPYL4, NAV1, UQCR11, RING1, RIPOR2, CDK6, RIMS1, RPL5, LYN, SPINT2, BCKDHA, MARCHF2, ROBO1, PIP5KL1, NF1, MAP1B, PFKFB4, NUDT14, TBC1D9B, PTGES3L, BFSP1, DYDC2, TAFA5, VLDLR, LRFN4,
ZNF107, SLC35E1, PSMD13, ZCCHC4, OTUD5, BCAP29, AXIN1, RDH10, COL14A1

Decreased expression (150):
ADRA1B NPY5R SYNM C6orf58 VSTM2L IQCE ZNF620 CDH12 ACVR1C KCTD21 F13A1 PPARG CARD18 RNF112 PMFBP1 PTPN7 SERTM1 CPLX1 BMP2 MT1F LARP1 TTLL9 RORA ZNF354A BAAT
ZHX1 DPEP3 PLEKHN1 TMEM145 XKRX TMEM196 BATF3 PIP5K1C C1orf74 CLUL1 EAF2 CITED1 ABI3 TAMALIN LOC122526780 LRRC26 MROH5 YBX3 MEP1B CPSF4L IRF2-DT SCN7A COL9A2 PIWIL4 FANCM
PLAC8 NCR1 ITPKC ACOT6 TENT5C CYB561D1 PRRG4 SBSPON VPS9D1 GATAD2A GAS1 ZBTB32 SLC19A2 ZNF599 EPHA10 LIG1 NOC2L MAP3K11 F3 KCNQ1 QTRT1 ZNF764 MRPS18C DCAF16 RBM48
ARHGAP11B ZNF827 DHX29 SLC48A1 DAB1 H2AC20 EIF3A IGSF21 ZNF621 GPX7 PTPN11 TUFM GFRA1 GSTO2 ZNF638 IFT54 NUB1 COL25A1 CEP128 TNFRSF1A SMARCE1 ZNF383 UBOX5 NMNAT1 NAA30
MDGA1 PLCD4 KCNQ4 LPCAT3 CNTN2 EPSTI1 BBS10 MIPOL1 C10orf143 TEX22 CBFB KANTR SNN ZNF793 SF3B1 CLPTM1L PSMD14 KLHL14 VPS33A ILK PEX7 ALMS1 DOCK6 LSM12 RPH3AL
NBPF9 USP18 ATP2A2 DNALI1 FBXO22 ZNF10 NES REL UACA ZFPM2 MAP3K21 UBC RIBC2 GADD45B SHISA2 B3GALT2 CFAP44 NYAP1 PLSCR2 LAMA4 SYNPO MAN2A2 TNC ZDHHC21 MAGI3
